# Temsirolimus_HepG2/C3A

Organism: Homo sapiens
Source: Harmonizome dataset Tahoe Therapeutics Tahoe 100M Perturbation Atlas
Set type: drug perturbation
Association: gene-drug perturbation associations by differential expression of gene following drug perturbation
Measurement: gene expression by RNA-seq

Temsirolimus perturbation in HepG2/C3A cell line (Tahoe Therapeutics)

Increased expression (100):
- AKAP12 (A-kinase anchoring protein 12)
- TNS1 (tensin 1)
- RPL3 (ribosomal protein L3)
- MYH9 (myosin heavy chain 9)
- HIVEP2 (HIVEP zinc finger 2)
- SAMD4A (sterile alpha motif domain containing 4A)
- C3 (complement C3)
- GPC6 (glypican 6)
- PLCB1 (phospholipase C beta 1)
- PDLIM5 (PDZ and LIM domain 5)
- EEF2 (eukaryotic translation elongation factor 2)
- ANKRD1 (ankyrin repeat domain 1)
- HSPA1B (heat shock protein family A (Hsp70) member 1B)
- VMP1 (vacuole membrane protein 1)
- VEGFA (vascular endothelial growth factor A)
- GRB10 (growth factor receptor bound protein 10)
- PTPRM (protein tyrosine phosphatase receptor type M)
- CRIM1 (cysteine rich transmembrane BMP regulator 1)
- ITPR3 (inositol 1,4,5-trisphosphate receptor type 3)
- PRKCA (protein kinase C alpha)
- HSPA8 (heat shock protein family A (Hsp70) member 8)
- SMAD3 (SMAD family member 3)
- PLEC (plectin)
- PPARD (peroxisome proliferator activated receptor delta)
- SEPTIN9 (septin 9)
- LCOR (ligand dependent nuclear receptor corepressor)
- CCNY (cyclin Y)
- CSGALNACT2 (chondroitin sulfate N-acetylgalactosaminyltransferase 2)
- AFF1 (ALF transcription elongation factor 1)
- PICALM (phosphatidylinositol binding clathrin assembly protein)
- SRGAP1 (SLIT-ROBO Rho GTPase activating protein 1)
- HSPA1A (heat shock protein family A (Hsp70) member 1A)
- SORL1 (sortilin related receptor 1)
- UBR4 (ubiquitin protein ligase E3 component n-recognin 4)
- NRIP1 (nuclear receptor interacting protein 1)
- EEF1A1 (eukaryotic translation elongation factor 1 alpha 1)
- PAWR (pro-apoptotic WT1 regulator)
- ZEB1 (zinc finger E-box binding homeobox 1)
- MKLN1 (muskelin 1)
- EEPD1 (endonuclease/exonuclease/phosphatase family domain containing 1)
- COL7A1 (collagen type VII alpha 1 chain)
- SPIRE1 (spire type actin nucleation factor 1)
- FKTN (fukutin)
- EIF4B (eukaryotic translation initiation factor 4B)
- YWHAG (tyrosine 3-monooxygenase/tryptophan 5-monooxygenase activation protein gamma)
- TIMP2 (TIMP metallopeptidase inhibitor 2)
- BCL2L1 (BCL2 like 1)
- FLNA (filamin A)
- FLNB (filamin B)
- GCLC (glutamate-cysteine ligase catalytic subunit)
- SHB (SH2 domain containing adaptor protein B)
- COL27A1 (collagen type XXVII alpha 1 chain)
- NABP1 (nucleic acid binding protein 1)
- TRIO (trio Rho guanine nucleotide exchange factor)
- BCAR3 (BCAR3 adaptor protein, NSP family member)
- TNS3 (tensin 3)
- AGAP1 (ArfGAP with GTPase domain, ankyrin repeat and PH domain 1)
- GBE1 (1,4-alpha-glucan branching enzyme 1)
- HSPG2 (heparan sulfate proteoglycan 2)
- FAM107B (family with sequence similarity 107 member B)
- EIF4G1 (eukaryotic translation initiation factor 4 gamma 1)
- MSI2 (musashi RNA binding protein 2)
- JAG1 (jagged canonical Notch ligand 1)
- HNRNPA1 (heterogeneous nuclear ribonucleoprotein A1)
- SLC20A1 (solute carrier family 20 member 1)
- TBC1D22A (TBC1 domain family member 22A)
- PPP1R15A (protein phosphatase 1 regulatory subunit 15A)
- PITPNC1 (phosphatidylinositol transfer protein cytoplasmic 1)
- PTPRN2 (protein tyrosine phosphatase receptor type N2)
- SERTAD2 (SERTA domain containing 2)
- MYO1B (myosin IB)
- LPCAT1 (lysophosphatidylcholine acyltransferase 1)
- RASA2 (RAS p21 protein activator 2)
- ADAM9 (ADAM metallopeptidase domain 9)
- TUFT1 (tuftelin 1)
- CPEB4 (cytoplasmic polyadenylation element binding protein 4)
- KYNU (kynureninase)
- NFE2L1 (NFE2 like bZIP transcription factor 1)
- APLP2 (amyloid beta precursor like protein 2)
- HPCAL1 (hippocalcin like 1)
- RFX3 (regulatory factor X3)
- ADGRD1 (adhesion G protein-coupled receptor D1)
- ANGPTL2 (angiopoietin like 2)
- CYP24A1 (cytochrome P450 family 24 subfamily A member 1)
- ARHGAP9 (Rho GTPase activating protein 9)
- JAK1 (Janus kinase 1)
- PHLDB2 (pleckstrin homology like domain family B member 2)
- BRIP1 (BRCA1 interacting DNA helicase 1)
- PDGFC (platelet derived growth factor C)
- RASGRF2 (Ras protein specific guanine nucleotide releasing factor 2)
- SKI (SKI proto-oncogene)
- PCBP2 (poly(rC) binding protein 2)
- FAM219A (family with sequence similarity 219 member A)
- ID2 (inhibitor of DNA binding 2)
- YLPM1 (YLP motif containing 1)
- ANKRD11 (ankyrin repeat domain 11)
- CCN2 (cellular communication network factor 2)
- HIVEP1 (HIVEP zinc finger 1)
- LAMC1 (laminin subunit gamma 1)
- ABCB1 (ATP binding cassette subfamily B member 1)

Decreased expression (100):
- SERPINA1 (serpin family A member 1)
- MT2A (metallothionein 2A)
- TPT1 (tumor protein, translationally-controlled 1)
- GAPDH (glyceraldehyde-3-phosphate dehydrogenase)
- APOB (apolipoprotein B)
- SERPINA3 (serpin family A member 3)
- ENO1 (enolase 1)
- IGF2 (insulin like growth factor 2)
- GPC3 (glypican 3)
- APOA2 (apolipoprotein A2)
- RPS6 (ribosomal protein S6)
- TM4SF1 (transmembrane 4 L six family member 1)
- FTL (ferritin light chain)
- RPS24 (ribosomal protein S24)
- TIMP1 (TIMP metallopeptidase inhibitor 1)
- RPS8 (ribosomal protein S8)
- ACSL4 (acyl-CoA synthetase long chain family member 4)
- RPLP1 (ribosomal protein lateral stalk subunit P1)
- RPL11 (ribosomal protein L11)
- RPL12 (ribosomal protein L12)
- ELL2 (elongation factor for RNA polymerase II 2)
- RPL37A (ribosomal protein L37a)
- RPL35A (ribosomal protein L35a)
- RPLP0 (ribosomal protein lateral stalk subunit P0)
- CCL20 (C-C motif chemokine ligand 20)
- RPL34 (ribosomal protein L34)
- FN1 (fibronectin 1)
- RPS19 (ribosomal protein S19)
- RPS27A (ribosomal protein S27a)
- SERPINE1 (serpin family E member 1)
- HSP90B1 (heat shock protein 90 beta family member 1)
- TMSB10 (thymosin beta 10)
- ERRFI1 (ERBB receptor feedback inhibitor 1)
- HSPA5 (heat shock protein family A (Hsp70) member 5)
- ZMYND8 (zinc finger MYND-type containing 8)
- RPL23 (ribosomal protein L23)
- TFPI (tissue factor pathway inhibitor)
- KDM3A (lysine demethylase 3A)
- TMEM123 (transmembrane protein 123)
- RPS29 (ribosomal protein S29)
- APOE (apolipoprotein E)
- RPLP2 (ribosomal protein lateral stalk subunit P2)
- AHSG (alpha 2-HS glycoprotein)
- DSPP (dentin sialophosphoprotein)
- PEG3 (paternally expressed 3)
- TPM4 (tropomyosin 4)
- PTMA (prothymosin alpha)
- IGFBP1 (insulin like growth factor binding protein 1)
- PNRC1 (proline rich nuclear receptor coactivator 1)
- MAN1A1 (mannosidase alpha class 1A member 1)
- RPL31 (ribosomal protein L31)
- PLIN2 (perilipin 2)
- EIF1 (eukaryotic translation initiation factor 1)
- AMBP (alpha-1-microglobulin/bikunin precursor)
- LRMDA (leucine rich melanocyte differentiation associated)
- RPS23 (ribosomal protein S23)
- RPS13 (ribosomal protein S13)
- CP (ceruloplasmin)
- RPL9 (ribosomal protein L9)
- RPS21 (ribosomal protein S21)
- PTTG1IP (PTTG1 interacting protein)
- STAU1 (staufen double-stranded RNA binding protein 1)
- RPS16 (ribosomal protein S16)
- TAX1BP1 (Tax1 binding protein 1)
- DCBLD2 (discoidin, CUB and LCCL domain containing 2)
- RPS14 (ribosomal protein S14)
- IRF2BP2 (interferon regulatory factor 2 binding protein 2)
- TRIM26 (tripartite motif containing 26)
- RACK1 (receptor for activated C kinase 1)
- S100A9 (S100 calcium binding protein A9)
- RPL32 (ribosomal protein L32)
- RPS3 (ribosomal protein S3)
- WDR45B (WD repeat domain 45B)
- H1-0 (H1.0 linker histone)
- RPL37 (ribosomal protein L37)
- B2M (beta-2-microglobulin)
- P4HA1 (prolyl 4-hydroxylase subunit alpha 1)
- RPS12 (ribosomal protein S12)
- A2M (alpha-2-macroglobulin)
- ARFGEF2 (ARF guanine nucleotide exchange factor 2)
- RPL19 (ribosomal protein L19)
- EXT1 (exostosin glycosyltransferase 1)
- SCD (stearoyl-CoA desaturase)
- GNAS (GNAS complex locus)
- LDHA (lactate dehydrogenase A)
- RPL38 (ribosomal protein L38)
- MYL12A (myosin light chain 12A)
- GDF15 (growth differentiation factor 15)
- RPS10 (ribosomal protein S10)
- PGK1 (phosphoglycerate kinase 1)
- ATP1B1 (ATPase Na+/K+ transporting subunit beta 1)
- VPS54 (VPS54 subunit of GARP complex)
- IFITM1 (interferon induced transmembrane protein 1)
- FRMD5 (FERM domain containing 5)
- RRBP1 (ribosome binding protein 1)
- GCC2 (GRIP and coiled-coil domain containing 2)
- RPS25 (ribosomal protein S25)
- RPS5 (ribosomal protein S5)
- STAT1 (signal transducer and activator of transcription 1)
- RPL7 (ribosomal protein L7)
